Organism: Homo sapiens
Source: Harmonizome dataset Tahoe Therapeutics Tahoe 100M Perturbation Atlas
Set type: drug perturbation
Association: gene-drug perturbation associations by differential expression of gene following drug perturbation
Measurement: gene expression by RNA-seq

Increased expression (100):
- HSP90AA1 (heat shock protein 90 alpha family class A member 1)
- PABPC1 (poly(A) binding protein cytoplasmic 1)
- MYH9 (myosin heavy chain 9)
- HNRNPA1 (heterogeneous nuclear ribonucleoprotein A1)
- HSP90AB1 (heat shock protein 90 alpha family class B member 1)
- APLP2 (amyloid beta precursor like protein 2)
- VEGFA (vascular endothelial growth factor A)
- DSPP (dentin sialophosphoprotein)
- CANX (calnexin)
- PPP1R15A (protein phosphatase 1 regulatory subunit 15A)
- PLEC (plectin)
- TPM3 (tropomyosin 3)
- FLNA (filamin A)
- MSN (moesin)
- IGFBP3 (insulin like growth factor binding protein 3)
- VIM (vimentin)
- TMF1 (TATA element modulatory factor 1)
- KRT18 (keratin 18)
- FBXO32 (F-box protein 32)
- MCL1 (MCL1 apoptosis regulator, BCL2 family member)
- RAI14 (retinoic acid induced 14)
- SAMD4A (sterile alpha motif domain containing 4A)
- PCBP2 (poly(rC) binding protein 2)
- HDGF (heparin binding growth factor)
- EEF2 (eukaryotic translation elongation factor 2)
- EEF1G (eukaryotic translation elongation factor 1 gamma)
- MX1 (MX dynamin like GTPase 1)
- FLNB (filamin B)
- GOLGB1 (golgin B1)
- EIF4G1 (eukaryotic translation initiation factor 4 gamma 1)
- DDX60 (DExD/H-box helicase 60)
- P4HA1 (prolyl 4-hydroxylase subunit alpha 1)
- PGBD5 (piggyBac transposable element derived 5)
- EIF2AK2 (eukaryotic translation initiation factor 2 alpha kinase 2)
- RPS12 (ribosomal protein S12)
- SUPT5H (SPT5 homolog, DSIF elongation factor subunit)
- HSPA8 (heat shock protein family A (Hsp70) member 8)
- SPTAN1 (spectrin alpha, non-erythrocytic 1)
- NAV2 (neuron navigator 2)
- P4HB (prolyl 4-hydroxylase subunit beta)
- PTMA (prothymosin alpha)
- BRD2 (bromodomain containing 2)
- KTN1 (kinectin 1)
- JUP (junction plakoglobin)
- RCOR1 (REST corepressor 1)
- SEPTIN9 (septin 9)
- RAD51B (RAD51 paralog B)
- CALR (calreticulin)
- GFPT1 (glutamine--fructose-6-phosphate transaminase 1)
- CTBP2 (C-terminal binding protein 2)
- TIMP2 (TIMP metallopeptidase inhibitor 2)
- STC2 (stanniocalcin 2)
- AGAP1 (ArfGAP with GTPase domain, ankyrin repeat and PH domain 1)
- CHD4 (chromodomain helicase DNA binding protein 4)
- BBX (BBX high mobility group box domain containing)
- HNRNPU (heterogeneous nuclear ribonucleoprotein U)
- GRB10 (growth factor receptor bound protein 10)
- RNF213 (ring finger protein 213)
- ESRP1 (epithelial splicing regulatory protein 1)
- MACF1 (microtubule actin crosslinking factor 1)
- ENO2 (enolase 2)
- NPM1 (nucleophosmin 1)
- RPL14 (ribosomal protein L14)
- STAT1 (signal transducer and activator of transcription 1)
- ATF4 (activating transcription factor 4)
- EIF4B (eukaryotic translation initiation factor 4B)
- RPL13A (ribosomal protein L13a)
- FNBP4 (formin binding protein 4)
- MAP1B (microtubule associated protein 1B)
- XPO1 (exportin 1)
- DYNC1H1 (dynein cytoplasmic 1 heavy chain 1)
- ZSWIM6 (zinc finger SWIM-type containing 6)
- LPP (LIM domain containing preferred translocation partner in lipoma)
- SLC2A3 (solute carrier family 2 member 3)
- TAF15 (TATA-box binding protein associated factor 15)
- CLIC4 (CLIC family member 4)
- HLA-A (major histocompatibility complex, class I, A)
- NFE2L1 (NFE2 like bZIP transcription factor 1)
- TUFT1 (tuftelin 1)
- MGAT5 (alpha-1,6-mannosylglycoprotein 6-beta-N-acetylglucosaminyltransferase)
- AHNAK2 (AHNAK nucleoprotein 2)
- BAZ1A (bromodomain adjacent to zinc finger domain 1A)
- SET (SET nuclear proto-oncogene)
- KMT2C (lysine methyltransferase 2C)
- SEMA3B (semaphorin 3B)
- DNAJC5 (DnaJ heat shock protein family (Hsp40) member C5)
- MYL6 (myosin light chain 6)
- DTNA (dystrobrevin alpha)
- SUPT6H (SPT6 homolog, histone chaperone and transcription elongation factor)
- HNRNPR (heterogeneous nuclear ribonucleoprotein R)
- EZR (ezrin)
- BASP1 (brain abundant membrane attached signal protein 1)
- SLC2A1 (solute carrier family 2 member 1)
- OAS3 (2'-5'-oligoadenylate synthetase 3)
- PDXK (pyridoxal kinase)
- SPSB1 (splA/ryanodine receptor domain and SOCS box containing 1)
- FMNL2 (formin like 2)
- HNRNPC (heterogeneous nuclear ribonucleoprotein C)
- HNRNPA2B1 (heterogeneous nuclear ribonucleoprotein A2/B1)
- TTC3 (tetratricopeptide repeat domain 3)

Decreased expression (100):
GAPDH HSPA5 ASPH ACTG1 DCBLD2 TMSB10 ERO1A ALCAM NAMPT ITGA2 TM4SF1 RPL34 S100A6 POTEF HIF1A NDRG1 CD2AP LMO7 RPL35A S100A10 ELL2 NPEPPS MARCHF6 HMGA1 TPT1
TFG SLC38A1 ATP1B1 KMT2E FN1 FAM3C CD55 PGK1 RAD21 RASA2 ITGB1 MAL2 MAP4K5 ANXA2 LOC112694756 RPL32 ZNF292 SLC5A3 RBM39 SMURF2 TBL1XR1 RNF19A MBNL1 UBE2E2 RBPJ
DSG2 RICTOR CCNI MBOAT2 RACK1 PPP2R2A RPL8 RHEB SEMA3A CDC73 TMEM123 STRN3 UBC RPLP0 NRIP1 DHX15 EPCAM ARF1 FNDC3B TMEM263 TXNRD1 RNF145 SDC4 CDK17 FAM162A
EPS8 USP3 OSMR DSCAM GNAS SLC25A36 G2E3 ZFAND6 RPS23 PJA2 ECT2 LMAN1 DDX5 RRAS2 KRT7 RPL30 NFKBIZ TAF1D QKI TOP1 TRIO ANKRD28 NCKAP1 CCND1 CALM2

Gene list: Olanzapine_NCI-H2347
Olanzapine perturbation in NCI-H2347 cell line (Tahoe Therapeutics)
